Organism: Mus musculus
Source: Enrichr library HDSigDB Mouse 2021
Set type: gene signatures collected for Huntington's disease research
Resource: https://www.hdinhd.org/

Genes (85):
Abcc9 Acot11 Acsl6 Adgrf5 Alk Amigo1 Arhgef26 Bmpr1b Capn2 Clic5 Coro2a Cpeb1 Cpt1a Crispld2 Cyyr1 Ddhd1 Dennd5a Deptor Dip2b Dipk2b Efr3b Erg Farp1 Flnb Flt1
Flt4 Fn1 Fnip2 Gfra1 Hdhd2 Heph Hip1 Hmcn1 Hr Itga6 Itpr3 Kcna1 Kdr Kif13b Klhdc7a Lrp5 Map3k1 Mcc Mmel1 Myh11 Myof Myrip Nfic Nipa1 Nlrc3
Notch3 Npr1 Nrp1 Nt5c1a Ocln Ogdh Pdgfd Phka1 Plcd4 Ptpn22 Ptprb Pycr1 Rap1gap2 Rgs5 Sdc3 Sdk2 Sema6d Sfmbt1 Sh3bgrl2 Sh3pxd2b Slc23a2 Slc24a2 Slc39a14 Spring1 Syt2
Tbc1d5 Tdrkh Timp3 Trappc10 Vcan Vwf Wnt5b Wwp1 Zc3h7b Zfp91

Set: Striatum RNA M52 Module (Salmon4) PMID26900923
Study: PMID:26900923
